Gene set: PARP2
Species: Homo sapiens
Database: Harmonizome dataset LINCS L1000 CMAP CRISPR Knockout Consensus Signatures
Description: poly (ADP-ribose) polymerase 2. This gene encodes poly(ADP-ribosyl)transferase-like 2 protein, which contains a catalytic domain and is capable of catalyzing a poly(ADP-ribosyl)ation reaction. This protein has a catalytic domain which is homologous to that of poly (ADP-ribosyl) transferase, but lacks an N-terminal DNA binding domain which activates the C-terminal catalytic domain of poly (ADP-ribosyl) transferase. The basic residues within the N-terminal region of this protein may bear potential DNA-binding properties, and may be involved in the nuclear and/or nucleolar targeting of the protein. Two alternatively spliced transcript variants encoding distinct isoforms have been found. [provided by RefSeq, Jul 2008] (NCBI Entrez Gene Database, 10038)
Link: https://ncbi.nlm.nih.gov/gene/10038
Set type: gene perturbation
Association: gene-gene associations by differential expression of gene A following perturbation of gene B
Measurement: gene expression by L1000 assay

Increased expression (248):
RPS4Y1, CHI3L1, TIMP3, NCAPD3, POSTN, PBX3, TMSB15A, PRKAR2B, NUSAP1, KIF20A, CDH1, H2AX, SCD, GOLM1, SUB1, CCNF, HLA-DQA1, SAMSN1, EIF1AY, NDN, SLC16A1, PTTG1, GAL, TCEAL9, NNMT,
KDM5D, CXCL14, MANSC1, A2M, PPP2R1B, CCL4, ACAT2, PRC1, PRDX2, GPR183, GSTT1, ST6GAL1, PLA2G2A, AMD1, HP, AGT, FAR2, DHFR, MS4A4A, MPZL2, MAOA, RGS1, MMP12, ARG2, ID1,
FGL2, DHRS11, ALDH1A2, FGFR3, MCM5, PTP4A2, TMED7, BEX4, LAMP3, PTGIS, HEY1, TRIP13, PCLAF, GUCY1A1, TMEM38B, NEFH, HMGN5, PLPP3, ELN, SNX10, TFDP1, PIR, STEAP3, RNASE6, CDS1,
NPY, SIRT3, ITM2A, CNTNAP2, AMPH, CD320, NAGA, CYCS, EXPH5, ACOT7, COL3A1, GLB1L2, TUBB4B, GRSF1, SLC43A3, TMEM176B, CD52, FOXF1, HMGB3, IDO1, HMGCS2, HSD11B1, SLC37A4, SUCLG2, TMEM255A,
ABCC4, FMO2, CCL19, EGR2, MCM2, COLEC12, C1R, HNRNPA3, RRM1, FSTL1, DUT, CRYBG1, DDX3Y, H2AZ1, MAGEA12, FOXM1, ARHGAP45, PTPRN2, MPP1, UAP1, CLIC2, MAGEA3, IVD, ISYNA1, CD164,
ADH1C, MEF2C, TRAPPC4, FBLN1, RANBP1, KIF14, CPE, SNRNP25, APOO, EHD4, KCNJ16, TCTA, TMEM33, HGSNAT, RGS5, SDC2, INSIG1, PGAM1, AIMP1, LAPTM5, CYP2B6, FLT1, GLO1, ADCY3, PSRC1,
CD53, TMEM176A, CTSZ, DEGS1, FRZB, SMCO4, TMOD1, LCMT2, ISL1, SRD5A1, MYH10, SELL, OIP5, ORM1, HMMR, GPX3, FZD5, CH25H, ITGB2, PLBD1, CD93, ARL6IP1, LUM, NRN1, UBE2N,
MECOM, EMP3, GIMAP4, CLEC7A, KIF4A, KIF18B, OCRL, FABP1, RPA3, C5, ELOVL5, SELENBP1, SFTPA2, TMT1A, APOLD1, CYP2J2, SNCA, GATA3, PTPRC, DPYSL3, MCM6, TIMM17A, HAMP, SDS, NID1,
CBR3, AHCYL2, SSBP2, LDB2, CHCHD7, NNAT, DNMT3B, HLA-DPA1, CBS, PIGG, C1RL, SLIT2, CYP1B1, PRKAR2A, TRMT5, SC5D, FPR3, HMGB2, CYTIP, POLR2L, SRI, XRCC6, CD69, COX7A2, MSN,
AZGP1, NPTX2, TMEM109, HAT1, ARHGEF12, DDX21, THYN1, GTSE1, LSM5, TUBGCP4, CD200, DHCR24, UBE2S, COL14A1, USP14, BEX3, C1orf54, TARP, NDUFAF4, NR2F1, SERPINF1, TREM2, AUH

Decreased expression (248):
PARP2, IFI27, MYRF, AMIGO2, KRT7, S100P, S100A8, AKR1C3, S100A12, AMDHD2, CXCL5, EMX2, GALC, SERPINB2, KYNU, SCGB2A1, KLK10, INAVA, XIC, POLG2, SMAD3, DMTF1, DIP2C, DNAJC12, H2AC6,
HSPA6, IRS1, SMURF2, CCN2, NEDD9, GALNT14, CCNB1IP1, HMOX1, NRCAM, TCN1, S100A9, HSPA2, VLDLR, SLC24A3, LGALS3, SCEL, MNAT1, DHRS2, IER5, BTG1, CXCL8, CAMK2N1, TFPI2, LCN2, KLHL24,
CDKN1A, PLAAT3, TNFRSF12A, TARBP1, IGFBP4, DAAM1, CSTA, LBH, KLK11, IFI6, PLPP2, CXCL1, RASSF2, EIF5, MAP4K4, ITCH, LMCD1, ISG20, FNDC3B, MX1, IRF9, ZNF185, GADD45A, CAST, TPSAB1,
ABLIM1, UPK1B, OSBPL10, RHOBTB1, SH3GLB1, DST, HSPB1, BMP7, KRT81, HSPA1A, TM4SF20, ZHX2, PLAU, TM4SF1, WSB1, ANKRD36, JUP, ANXA3, ZFP36L1, CRIP1, HOMER3, LPIN1, AHNAK, CD79A, TACSTD2,
MAP4K5, TRH, CEACAM6, FUT8, CMAHP, CNTN1, SLC12A2, PTBP2, DNAJB1, CLMN, RALA, H2BC5, KRT19, PFKFB3, INPP4B, ISG15, APEX1, IPO13, NPC1, STAT1, NT5E, AKR1C1, AKR1C2, PLCB1, PNN,
GALNT1, DEPTOR, H2BC12, CITED2, RND3, BIK, TPP2, SCGB2A2, SH3YL1, APOD, KRT23, MS4A1, PEG10, OGA, S100A11, ATG14, SUSD6, IFI44, CYP24A1, BAZ2B, SYT1, GCNT3, RGS13, CST6, PARD3,
PIK3IP1, E2F2, ANTXR1, WT1, ADM, AMOTL2, UBE2L6, DUSP5, SLC38A2, PAX5, ABHD4, CD58, MYCN, SOX4, WIPI1, CST7, CAV2, EHD1, EPHA2, RELB, CDR2L, CD19, MAN1A1, TSC22D1, ARNT2,
UBASH3A, NR0B1, DNAJB2, AOPEP, ITGB4, H1-2, SNHG32, ATP9A, ALCAM, ATP2B1, ANKRD12, ROBO1, TES, PXDC1, CD79B, ELANE, LAMC2, FCN1, CRABP2, AKR1B10, MAP1LC3B, MPO, PPP1R15A, CDK14, MMP10,
PDGFC, VCPKMT, GRIA2, GABRP, SGK1, NKG7, ERCC1, SPRR3, DNAJB6, ALG13, LRP4, PPBP, ANXA2P2, TUFT1, MMP7, EIF2S3, TENT5A, ACTR10, VPS37B, MT1X, DLST, RHCG, INHBB, TRIM16, PLXNB2,
MARCKS, SLPI, IGF1R, RAP2A, PTPRK, MVP, TRAF4, PAWR, TNFRSF10B, BCL2L1, TGFB2, DCBLD2, ABCF1, VEGFA, PSMB9, ATXN3, TIMM9, ZNHIT6, CAPN2, CLK4, RAB29, CUX1, BCR
